# LJP006 HCC515 24H-radicicol-10

Organism: Homo sapiens
Source: Enrichr library LINCS L1000 Chem Pert
Set type: genes differentially expressed after treatment with a drug or compound
Resource: https://clue.io/

Up-regulated or higher (99):
ABHD4 ACTA1 AKAP8L AKR1C1 AKR1C2 ALDH3A1 ANPEP AQP3 AVPI1 CBR3 CCL18 CCND1 CCR1 CFD CHORDC1 COL4A5 COQ8A CRELD2 CST3 CTSL CXCL13 CXCL9 DDIT3 DENND1B DNAJB1
EPHX1 FLNA FOLR1 FST FTH1 G6PD GABARAPL1 GAREM1 GCLM GLIPR1 HMOX1 HOMER3 HSP90B1 HSPA4L HSPA5 HSPA6 HSPA8 HSPH1 HYOU1 IGHM IGKV1-5 IGKV4-1 IGLJ3 IL7R KDM2A
LAMP1 LAMP3 LMO4 MAOA ME1 MIR22HG MLLT11 NPC1 NPL NQO1 NR1H2 NRCAM ODC1 P4HA2 PDIA3 PHACTR2 PIK3R3 PIR PLD3 PLEKHB2 PRNP RGS2 RNASE1 RRAGC RYBP
SDCBP SERPINH1 SLC5A3 SLC7A11 SOWAHC SPINT2 SPP1 SPR SQSTM1 STIP1 STK26 TARP TNNT1 TNPO1 TPD52 TUBB2A TXNRD1 UCHL1 UGDH USP47 WARS1 XIST YBX3 ZNF91

Down-regulated or lower (158):
ASF1B, ATAD2, BRCA1, C3, CALD1, CCDC85B, CCL2, CCL20, CCN2, CD24, CDH2, CDH6, CDK2, CDKN1A, CDT1, CEACAM5, CENPU, CFI, CHMP4A, CKLF, CLDN3, CLIC5, CLMN, COL3A1, COL4A1,
CP, CPOX, CST6, CYBA, DHFR, DLK1, DMD, DNAJC12, DNMT1, DTL, E2F2, EDNRA, EFNA1, EIF5A, ELF3, ELK3, EMP1, EPHB2, ESR1, FABP5, FEN1, FGB, FGFR3, FGG, FOSB,
GATA2, GINS1, GINS2, GJA1, GPD1L, GPER1, HADH, HEG1, HELLS, HLTF, ID2, ID3, IER3, IFITM1, IFITM2, IFITM3, IGFBP3, IGFBP7, IL17RB, IL20RA, IMPDH2, ITM2C, JUN, KRT23, KRT81,
LCN2, LIG1, LOC100505650, LRRC17, LUM, LXN, MAD2L1, MCM10, MCM2, MCM3, MCM4, MCM5, MCM6, MCM7, MELK, MMP7, MSH2, MSH6, MTHFD1, MUC1, MUC16, MUC5B, MYBL2, MYC, NDUFB1,
NEDD9, NPY, NR2F1, NR2F2, OLFM4, OPHN1, OSBPL10, PAFAH1B3, PCLAF, PCNA, PCSK1, PLAT, POLE2, PRIM1, PROM1, PSPH, PXDN, PXMP2, RAB31, RAD51AP1, RARRES2, RBP1, RECK, RFC4, RFTN1,
RPA3, RRM1, RRM2, SATB2, SCCPDH, SCD5, SCGB2A1, SERPINA1, SERPINA3, SERPINA5, SERPINF1, SLC1A1, SLC4A4, SOX9, SPARC, SPON1, SULF1, TACC1, TCFL5, TCIM, TF, TFDP1, TIMELESS, TK1, TNFSF10,
TOP2A, TSPAN12, TYMS, USP1, VIM, VRK1, WEE1, ZWINT
